Organism: Homo sapiens
Source: Harmonizome dataset CMAP Signatures of Differentially Expressed Genes for Small Molecules
Set type: small molecule perturbation
Association: gene-small molecule associations by differential expression of gene following small molecule perturbation
Measurement: gene expression by microarray

Increased expression (98):
- ADCY6 (adenylate cyclase 6)
- AGFG1 (ArfGAP with FG repeats 1)
- AIPL1 (AIP like 1 HSP90 co-chaperone)
- ALDOB (aldolase, fructose-bisphosphate B)
- ARHGAP26 (Rho GTPase activating protein 26)
- ARHGEF12 (Rho guanine nucleotide exchange factor 12)
- ARVCF (ARVCF delta catenin family member)
- ATP2C2 (ATPase secretory pathway Ca2+ transporting 2)
- B4GALT1 (beta-1,4-galactosyltransferase 1)
- CAV2 (caveolin 2)
- CCDC85B (coiled-coil domain containing 85B)
- CD82 (CD82 molecule)
- CDK3 (cyclin dependent kinase 3)
- CDON (cell adhesion associated, oncogene regulated)
- CIB2 (calcium and integrin binding family member 2)
- CLN6 (CLN6 transmembrane ER protein)
- COL1A1 (collagen type I alpha 1 chain)
- CREB3L1 (cAMP responsive element binding protein 3 like 1)
- CUZD1 (CUB and zona pellucida like domains 1)
- DHX34 (DExH-box helicase 34)
- DNAH17 (dynein axonemal heavy chain 17)
- DTX3 (deltex E3 ubiquitin ligase 3)
- DVL2 (dishevelled segment polarity protein 2)
- EDIL3 (EGF like and discoidin domains 3)
- EGFR (epidermal growth factor receptor)
- EIF1 (eukaryotic translation initiation factor 1)
- EML2 (EMAP like 2)
- ENPEP (glutamyl aminopeptidase)
- ESR1 (estrogen receptor 1)
- EZH1 (enhancer of zeste 1 polycomb repressive complex 2 subunit)
- FGL1 (fibrinogen like 1)
- FLVCR2 (FLVCR choline and putative heme transporter 2)
- FRYL (FRY like transcription coactivator)
- GAL3ST4 (galactose-3-O-sulfotransferase 4)
- GOLGA2 (golgin A2)
- GPR107 (G protein-coupled receptor 107)
- HERC6 (HECT and RLD domain containing E3 ubiquitin protein ligase family member 6)
- HOXC10 (homeobox C10)
- HPS1 (HPS1 biogenesis of lysosomal organelles complex 3 subunit 1)
- IKBKE (inhibitor of nuclear factor kappa B kinase subunit epsilon)
- IL33 (interleukin 33)
- INPP5B (inositol polyphosphate-5-phosphatase B)
- KCTD13 (potassium channel tetramerization domain containing 13)
- KDM4C (lysine demethylase 4C)
- KLHL25 (kelch like family member 25)
- LIG4 (DNA ligase 4)
- LMO7 (LIM domain 7)
- ME3 (malic enzyme 3)
- MED14 (mediator complex subunit 14)
- MGAT2 (alpha-1,6-mannosyl-glycoprotein 2-beta-N-acetylglucosaminyltransferase)
- MINDY1 (MINDY lysine 48 deubiquitinase 1)
- MINK1 (misshapen like kinase 1)
- NCKAP1 (NCK associated protein 1)
- NEK11 (NIMA related kinase 11)
- NFATC3 (nuclear factor of activated T cells 3)
- NFYA (nuclear transcription factor Y subunit alpha)
- NIPAL2 (NIPA like domain containing 2)
- NOX1 (NADPH oxidase 1)
- OPA3 (outer mitochondrial membrane lipid metabolism regulator OPA3)
- PAOX (polyamine oxidase)
- PLD2 (phospholipase D2)
- PMS2P3 (PMS1 homolog 2, mismatch repair system component pseudogene 3)
- PRAMEF11 (PRAME family member 11)
- PROC (protein C, inactivator of coagulation factors Va and VIIIa)
- PTPN11 (protein tyrosine phosphatase non-receptor type 11)
- RNF19B (ring finger protein 19B)
- RPP25 (ribonuclease P/MRP subunit p25)
- SBNO2 (strawberry notch homolog 2)
- SEMA4G (semaphorin 4G)
- SETD1A (SET domain containing 1A, histone lysine methyltransferase)
- SLC1A7 (solute carrier family 1 member 7)
- SLC24A1 (solute carrier family 24 member 1)
- SMAD7 (SMAD family member 7)
- SMARCA1 (SNF2 related chromatin remodeling ATPase 1)
- SNORA21 (small nucleolar RNA, H/ACA box 21)
- SPTLC2 (serine palmitoyltransferase long chain base subunit 2)
- SRCAP (Snf2 related CREBBP activator protein)
- SRSF1 (serine and arginine rich splicing factor 1)
- SRSF7 (serine and arginine rich splicing factor 7)
- STBD1 (starch binding domain 1)
- STK17B (serine/threonine kinase 17b)
- SULT1A2 (sulfotransferase family 1A member 2)
- SWAP70 (switching B cell complex subunit SWAP70)
- TAF6L (TATA-box binding protein associated factor 6 like)
- TBL1Y (transducin beta like 1 Y-linked)
- TBL2 (transducin beta like 2)
- TGFBR2 (transforming growth factor beta receptor 2)
- TSC22D2 (TSC22 domain family member 2)
- UNC119 (unc-119 lipid binding chaperone)
- USB1 (U6 snRNA biogenesis phosphodiesterase 1)
- VARS1 (valyl-tRNA synthetase 1)
- WDR1 (WD repeat domain 1)
- WWOX (WW domain containing oxidoreductase)
- XIAP (X-linked inhibitor of apoptosis)
- ZBTB22 (zinc finger and BTB domain containing 22)
- ZFP30 (ZFP30 zinc finger protein)
- ZMYM2 (zinc finger MYM-type containing 2)
- ZNF639 (zinc finger protein 639)

Decreased expression (99):
ACIN1 ADAMTS5 APLP1 ARHGDIB BCKDHA BNC1 BTF3P12 C1orf115 CAMTA2 CCDC106 CCDC9 CCNJ CCNL2 CCZ1B CDH3 CDK5RAP2 CENPT CHMP6 CLEC2B CNIH3 CNKSR1 CNNM1 CPEB1 CTC1 CTSF
CXCL3 CYP27A1 DDN DGCR11 EDEM2 EGF ERMAP ETNK2 FADS2 FARP2 FBXL7 FPGS FUZ GALNT14 GMEB1 GNG4 GPHN HDAC7 HDAC9 HOXA6 HOXC8 HS1BP3 IDI2-AS1 ITGA10 KRT15
LSR MACO1 MAGEH1 MKS1 MTCH2 MYL5 MYOZ3 NACA2 NBEAL2 OPLAH OVGP1 PACSIN3 PAN2 PC PCSK7 PCYT2 PDE12 PEX26 PIEZO1 POMT2 PPDPF PPL PPP1R13L PRPH PTPN9
RAB3IL1 RAD54L2 SCG2 SLC46A3 SMA4 SPAG4 SPTLC3 SYNE3 TAOK1 TEAD4 TIGD6 TM7SF2 TMBIM1 TRAPPC13 TRIM45 TSPAN1 VEGFB ZNF177 ZNF254 ZNF408 ZNF532 ZNF574 ZNF767P ZNF862

Gene list: Prestwick-1083-6357
